Set: Hbec-Shp53-Pchd7 GSE90013 1
Species: Homo sapiens
Database: Enrichr library RNAseq Automatic GEO Signatures Human
Study: GSE90013
Set type: genes differentially expressed between conditions of a GEO RNA-seq study

Up-regulated or higher (250):
RFC5, TNS2, RAD51, MMP15, PCYOX1L, CCNE2, TLCD4, ADM, EXO1, MCM4, CDH13, CDCA5, ZNF367, RNF150, H2AX, GTF2H2C_2, MANEAL, MSH6, TGIF2, NKX1-2, TCF19, AGR2, ADAMTS1, SMO, SPRY1,
DMBT1, COL8A1, CDC25A, SIVA1, PTGER4, MT1E, GINS3, SLC12A7, GIMAP8, PLAGL1, SPAG4, TRAM2, FANCA, BRI3BP, PAXX, DHCR24, CCN2, KRT15, PRTG, DCTPP1, SFRP1, MT2A, KRTAP2-3, LIMCH1, PEG10,
CCNE1, ADCK2, GLI3, DPYSL2, BACE2, ASF1B, FHL2, MCAT, ARHGEF26, HMGCS1, EYA2, AL513523.2, AMPH, VOPP1, SFXN2, CDC6, MYLK, CDT1, ABTB3, PRKAA2, INSR, SEMA4D, FTL, HS3ST2, E2F1,
FOSL2, DGCR6L, CXADR, DCLRE1B, MVK, BRIP1, RASSF4, IMP3, MYB, TMEM109, VARS2, UBR7, CXXC5, TFRC, PDGFB, RRAGD, SLC46A1, ATP8B1, CHCHD10, FBXO5, SAMHD1, HSPA8, NEDD4L, MAMLD1, ZNF704,
CLSPN, TK1, SMAP2, CDCA7, ERG28, FHOD3, NPDC1, DEPP1, PDE3B, HES1, PLXDC2, CPA4, RAD54B, PCDH7, UNG, MCM3, KRT80, PRAG1, SPATA13, PCNA, SLC25A10, FOS, ANGPTL4, SLC6A8, USP37,
MCM10, HSPA8P1, SMOC1, SLBP, DNAJA1, LMNB1, REPIN1, EGLN3, LRFN3, TLR4, DUT, NCOA5, KRT81, METRN, PGP, SLC29A1, E2F2, ORC1, MCM5, FEN1, MBOAT7, RARA, AL513523.1, EPB41L1, CLN6,
CA9, HASPIN, CYGB, TOP3A, PRXL2B, PRR5L, TFDP1, EPCAM, STAC, CTDSPL, RAD54L, CAMK4, CBX2, FGFR1, VCAN, ARFGEF3, GINS2, GALNT14, DSN1, SCD, ZNF90, SOX9, MCM6, NRM, TICRR,
MITF, TEDC2, PTPRS, TST, B4GAT1, DHFR, TGFB2, SLFN11, DTNA, CDIP1, WDR76, FOXC2, FAM111B, C19orf48P, PLK2, TM7SF2, PHLPP1, NBL1, CCND3, EZH2, SOX7, CHRNA1, CHAF1A, PKMYT1, CCBE1,
CA2, RRM2, ZNF703, CTSH, HADH, NNT, PDE2A, MYBL1, RBM14, TGM2, MCM2, LYPD6, TPM2, RFC3, CHAF1B, ZNF395, FOXRED2, DPYSL3, SAMD1, ATAD2, URB2, ID3, DHRS3, THEM6, EMP2,
HELLS, MCM7, POLA1, ATP6V0E2, SLC25A23, PRICKLE1, BRCA1, TMEM97, TMEM201, GTF3A, DUSP10, DTL, SLC43A3, SLC25A19, DHCR7, MACC1, FZD1, MBD3, BARD1, AK4, AEBP1, CBX6, UHRF1, E2F8, SLIT2

Down-regulated or lower (250):
A2ML1, A4GALT, ABCA1, ABCG1, ABI1, AC011330.5, ACAD11, ADGRF1, ADM2, AIFM2, AKR1C1, ALDH2, ALOXE3, ANTXR2, ANXA3, ANXA7, AOX1, AP000769.1, APOL2, AREG, ARG2, ASNS, ATF3, ATF4, ATOSB,
ATP2B4, B4GALNT1, BCL2L2, BIRC3, BMP6, C2CD2, CA8, CADM1, CALCOCO2, CAPRIN2, CARS1, CASP4, CAV2, CCDC80, CCNA1, CCNL1, CCNL2, CCZ1B, CD55, CD68, CDKN2B, CEBPG, CFLAR, CGB8, CHAC1,
CHD2, CHMP1B, CLK1, CLMP, CLTCL1, CNTN1, CNTRL, COL17A1, COL22A1, COL5A2, CORO6, CSF3, CTB-60B18.15, CTH, CYP1A1, CYP4F11, CYTH1, DBNDD2, DDIT3, DGKA, DHRS7, DHRS9, DMTF1, DQX1, DYNLT3,
ECM1, EIF4A2, EMP1, ENOSF1, ERN1, ESM1, FABP4, FAM110C, FAM177A1, FAP, FAXDC2, FERMT1, FN1, FNBP4, FUT3, FYN, GABARAPL1, GADD45A, GARS1, GCKR, GPX2, GSDMC, GTPBP2, H1-0, H2AC6,
H4C8, HBP1, HCLS1, HECW2, HEPHL1, HERPUD1, HIBADH, HNRNPDL, HRH1, IGFBP3, IL13RA2, IL1A, IL1B, IL1R2, IL33R, INHBA, IRF9, ITGA6, KDM1B, KDM7A, KIF20A, KMT5B, KRT16P6, LACC1, LAMA3,
LAMC2, LARGE2, LMO4, LPIN2, LRATD2, LRP8, LRRC38, LRRFIP1, LTB, MAOA, MAP1B, MARK3, MATN3, METTL4, MGAM, MICAL1, MINAR1, MLLT11, MMP1, MMP10, MMP14, MMP2, MMP9, MT-CO1, MT-CO3,
MT-CYB, MT-ND5, MTSS1, MYCBPAP, MYEOV, MYH15, MYO16, NAV3, NCOA7, NDC80, NEK3, NLRP1, NNMT, NR1D1, NR1D2, OGA, OGT, P3H2, PANX2, PAPLN, PCK2, PDCD4, PDPN, PHLDA1, PI3,
PIK3CD, PIK3IP1, PJA1, PLAU, PLD2, PLEKHA5, PNLIPRP3, PODXL, PPP4R1L, PRDM1, PRDM8, PRNP, PRR11, PTPN2, PTPRZ1, RABGGTB, RAPGEF3, RGPD1, RHBDL2, ROS1, RSKR, S100A8, SAT1, SCG5, SDCBP2,
SEC24D, SEMA3C, SERINC3, SERPINB1, SERPINB2, SERPINE2, SESN2, SHROOM4, SLC6A9, SLC7A11, SLCO1B3, SLFN5, SLITRK6, SLPI, SMARCA1, SORL1, SP6, SPRR1B, SPRY2, SPX, SRSF5, ST3GAL3, ST6GALNAC2, SULT1B1, TAX1BP1,
TCEAL1, TEF, TFAP2A, TMEM200A, TMEM265, TMPRSS11D, TRAF1, TREM2, TSC22D3, TSG101, TUBE1, UPP1, USP14, VLDLR, WASH5P, WIPI1, WNT5A, WNT9A, WTAPP1, XDH, YES1, YPEL2, YPEL5, ZBED2, ZNF419
